# GSE147876,GSE147877 4 V 7 ENZALUTAMIDE HUMAN

Organism: Homo sapiens
Source: Enrichr library RummaGEO DrugPerturbations 2025
Set type: genes differentially expressed after treatment with a drug or compound
Resource: https://rummageo.com/

Up-regulated or higher (783):
LAMB1, METAP2, ZSWIM6, ATP1B1, TP53INP2, EPB41L2, NAP1L3, STAC, SORL1, PDIA6, CCDC82, AMPD1, ADRB2, TENT5C, ZNF514, SERPINH1, SLFN5, LGR5, LYST, MCFD2, SERPINE2, RETSAT, COL1A1, EPHA8, RER1,
USP11, IGSF8, ZNF337, E2F6, FBLN1, CAMK2N1, RBM15, PNRC2, RFX3, ZC3H12B, MMRN1, TP53I3, KCTD6, ZSWIM8, SEL1L, XPO1, DNAJC6, GDE1, CPM, PIANP, TPPP, MRC2, EPOR, SLC9A1, SMCR8,
ID2, GM2A, IL13RA1, HMG20A, RPL22, CFAP43, RLF, PNRC1, UBB, GNAI2, CKS1B, STX16, H1-10, IRF6, ZNF292, UBR4, CTC1, TTYH3, HSD17B4, TMEM127, ANKDD1B, LRCH4, PLIN2, EXOC8, XAGE1A,
RNPC3, LEPROT, RPIA, BAHD1, CLDN9, ZNF250, FUNDC2, BOD1L1, TAF7, P3H3, H3C13, ZDBF2, ZNF703, LATS2, NXN, PLXNA3, BSN, SUPT7L, ZNF17, RNF19A, MAP3K19, ATP2B1, CNTN5, SLC25A21, UBA1,
ERMARD, RNF150, HTATIP2, TMEM132A, RIMS1, RPS21, SLC30A1, HCCS, RMND5A, FAM193B, FAM120AOS, CRY2, UBAP1L, PNISR, TGFBR3, H2BC4, IL3RA, PDIA3, CT55, COX7A2, PPARD, CST3, RNF103, NDUFA1, CHRDL1,
APOLD1, ITGA1, TNFRSF10D, RHBDD2, GGCX, SDF2, CCDC121, MMD, SUSD4, ANKRD1, NUTM2E, KLHDC2, HUNK, LEFTY1, OSER1, OTUD3, ANKRD29, HYOU1, DCST2, ATRN, FBXO22, MSTN, EGLN3, EFNB1, KLF13,
SAMTOR, KCND1, DENND5A, TMEM185A, H2BC5, ZNF350, NOVA1, TMEM59, ZNF445, LARP6, FBXO2, LRATD1, MYO1D, TAF9B, WDR26, DENND1B, NOXA1, MOB1A, TMSB4X, GLUL, CDH24, ERRFI1, H1-4, ITLN2, RPL36A-HNRNPH2,
GADD45A, GCLM, TSC22D1, PELI1, GFPT2, ATF3, INPP5B, RPL15, SYF2, SPTAN1, INKA2, SSR2, CTSK, PINK1, SFRP1, RBM11, BRSK1, RIOK2, SEMA3F, SLC23A1, RBMX2, ZKSCAN5, ADCY5, PRKAB2, STK4,
ADARB1, MKX, MCL1, LMNB2, MASP2, NDN, ZNF81, PEG10, KIAA2013, BCOR, FHIP1B, CDC42EP3, PCDH1, CETN2, CYP2C9, NCAM1, TMEM128, ATP5F1E, VAMP2, PORCN, OSGIN1, CHCHD7, CLSTN1, CHTOP, ZBTB34,
COL22A1, TELO2, RHOB, ZFYVE27, ARID1A, PXK, WDR37, PPY, SELENOS, COLEC11, SORT1, MAML1, COL5A1, ZNF513, ZNF473, RGS6, PIAS1, TECTA, LDOC1, FLNA, CSRNP2, EXOC1, RHOXF1, GPATCH11, GSPT2,
KLHL28, PTPN12, HAP1, ZMAT2, PCLO, ASNS, SERPINI1, FXYD5, MAST4, ASH1L, TGOLN2, ZC3H6, MGAM, CYP1A1, DPYSL3, CCDC120, RSRP1, ELF3, TEF, NENF, CYRIA, EFNA1, HTD2, RECK, TESK2,
FAM229A, UNC5B, NPC2, FBXO48, EGR1, ZNF517, EFNB2, PKIA, BEX2, TRAPPC3, MTX1, HOOK3, MOSPD2, ZKSCAN2, ZNF585A, NDEL1, ZNF654, ENHO, FSCN3, ALKBH5, GTF2B, ID1, SRXN1, OAZ2, CLDND1,
MFAP3, ZBED8L, SERPINB5, SLC26A6, HEXIM1, PLGLB2, COPB2, SOCS5, FAM219A, SLC25A44, BTG1, DDOST, BRD1, KDF1, ZNF707, WDCP, TSPYL4, MAP4K3, PEA15, MYT1, ZNF510, FAM110B, PRICKLE4, USP49, ADRA2C,
SNRNP27, CD40, PREX1, MAN1C1, L3MBTL1, ZNF596, CACNA2D2, MAP3K1, AZIN2, ZMIZ2, ZBTB5, WDR44, KLF10, HNRNPH2, XPC, TBX20, PRNP, CD99L2, DRP2, CNIH4, PHYH, ZFP36, EPHB3, ENO2, PABPN1,
KDM6A, ZNF117, ATG12, BMP8B, YBX2, SSR4, TNFRSF12A, ILK, FAM168A, PLEKHA6, HP1BP3, CELSR3, MAP1LC3B, RBM12B, IGIP, SGCB, H2BC21, NHS, ATG4B, EIF2B4, ZPBP2, SC5D, TMSB10, KRT12, DDIT4,
RNF146, MTCL3, LYPD6B, PCSK1N, MFSD6, RPSA2, TNIK, FOS, NRXN3, CHSY3, MGAT4A, HSPA5, CIART, GPBP1L1, H2BC26, TSPAN7, NECTIN3, RRAGC, LGR4, TMED7-TICAM2, ANKZF1, OAT, METTL17, H3C7, GABRA3,
DNAI4, STC1, IP6K2, BAMBI, IRF2BPL, APBB1, DNAJC3, DNMT3L, MAPK8IP3, GPATCH2L, RPS20, MKRN3, POFUT2, TCF21, SZT2, TMCO1, XDH, SYVN1, MOB2, OST4, FBXO42, LMO4, TENM2, CSNK1G1, PPP1R21,
SERINC1, MYL12A, KLHL15, ELMOD3, SDC2, LPIN1, SPTY2D1, CCDC190, BBLN, RGS17, MAPRE3, RABL2A, NECAP2, OTUD7B, CAPN1, TP53INP1, EIF2AK3, ZSCAN25, NFRKB, MANF, RNF181, IGFBP2, RTL5, ADAP1, ARR3,
UPP2, FAM120B, PRR18, C12orf75, C1GALT1C1L, NBPF12, MECP2, CREBRF, CYTH3, CDKL5, VWA5B1, SH3BP4, ZFYVE1, HADHA, TAS2R7, ZC4H2, PSME1, ALDH8A1, LBR, MSH4, TTC13, ZNF425, NAP1L2, FBXO44, SFT2D1,
CTSF, ZBTB11, RAD54L2, FYN, SMAD3, RGL3, HERPUD1, ID3, PTCH2, GOLGA6B, TUBA1A, TAF9, RNASE3, RND3, EFR3B, SCML1, H4C15, ACER2, SFPQ, SLC30A3, WRAP73, GPR173, KCNJ12, SAMSN1, LIN7A,
NEFL, UBL5, MOB3C, H2AC11, TBC1D26, ASPH, TOX4, TFAP2E, CEND1, RYBP, TTC34, HFM1, BTG2, STARD9, MAT2A, APH1A, COA5, CDON, TUFT1, JUN, ZNF302, TPGS1, CHST15, RBM14-RBM4, BCL2L2-PABPN1,
PDCD6, TOMM7, SMARCD3, CORT, VPS39, APLP1, ATRAID, YIPF4, RPL39, CCDC28B, RTN4RL1, PIGZ, HSP90B1, RBM22, PDE4DIP, ADARB2, NFASC, LEAP2, TXNIP, STBD1, RIBC2, PILRB, NAALADL1, NNAT, RPS27A,
PRAC1, ALDH7A1, PER3, PRPF39, SESN2, OR2L13, MAPKAPK2, SLC4A8, CDH19, ALDH2, FLACC1, CSRNP1, DNAJB5, FNIP1, RAB30, RPS19, AGXT, RPLP1, TUBE1, AP5Z1, ZNF629, DYRK3, HEATR5B, C8orf89, RAB39B,
NPRL3, CRELD1, CCDC3, EGFL7, AVIL, WDR47, CCDC71, FOXJ3, NFKBIZ, WBP1, LRRN1, KDM3A, SUSD6, MS4A13, A3GALT2, SSBP3, ADIRF, LRRC39, PDIA4, HFE, RNASEH1, GAS6, GAGE12F, RGPD2, TRIB2,
RAB1A, GRB10, TNNC1, MAPKBP1, CDPF1, STK35, HDAC5, PER2, FBXO11, MTHFR, NXF1, STX5, SIK2, GDPD5, GOLIM4, TMSB15B, TF, C21orf58, MDM2, MTFR1L, MCUB, SIPA1L2, NIPBL, PTCH1, RANBP6,
IFNA5, AOC3, C2orf42, RPS12, PPP3CA, CSNK1D, SRGAP2, TBC1D20, ZBTB6, MRTFA, MARK3, UGT2B17, KHNYN, SQSTM1, HDAC1, FCGR1A, SETD2, SELENOK, RALGAPA2, ASB7, SLPI, SZRD1, FOXN2, SCD5, ATP6AP2,
ECM1, SLC30A6, HTRA1, PLGLB1, IP6K1, ADAMTSL4, WFIKKN2, ADGRB2, COX8A, AHNAK2, PPM1D, ERO1B, FOXO3, PLA2G2A, DIPK2B, C1orf162, TTLL11, COX6C, TNFSF13B, GDI1, YPEL5, MCRIP1, PLCXD2, LLGL1, CGGBP1,
GSTM2, CBX8, KIF3B, ST3GAL5, KIDINS220, MAGI1, CCDC80, PRDM2, KHDC4, CRIM1, ZSCAN18, CNNM2, MRNIP, LGALS8, VAMP1, TGFA, FNBP1, SEMA4F, KRCC1, C2orf68, RIC3, CLK4, CITED2, XPR1, MAFG,
EPHB2, MGAM2, SNRK, ETV3, THNSL2, POGZ, LAPTM4B, MXD4, EAF1, RPS27, CDKN1B, TRIM49B, SYP, ACTN2, DUSP11, ARRDC3, MEGF8, PABPC5, RBM4, GAGE12G, TMEM9, HMGN2, PRAF2, SLC66A2, SULT4A1,
GALNT15, IFNGR1, TRIM43, ZBTB48, PRR23D2, FBLN2, ITGAM, CCNL2, CCN3, CDK16, PI4K2A, SPON1, PIP5K1A, SELENON, PEX5L, SLC35F3, LPL, FAM43A, RMDN3, SENP5, VWDE, PRAMEF12, H3-3B, PDZD4, VPS11,
GKN1, BRD3OS, GNAO1, ABCA7, ACAA2, PER1, BCO1, LRP6, SOCS4, PHLDB2, AKAP8L, H1-0, BSDC1, AMY2B, CCNB1IP1, PIK3R3, ANTXR1, PPP4R3A, ARL16, SORCS2, ZFP3, ERV3-1, DOK4, NR1D2, ZSCAN20,
H2AC21, SPOCK2, ADCY10, NADSYN1, NPC1, NLGN2, ITPRID2, HRNR

Down-regulated or lower (1447):
AAAS, AARS1, AARS2, ABCB6, ABCC6, ABCD1, ABCF1, ABCF2, ABCF3, ABHD11, ABHD14B, ABLIM1, ABR, ACAD9, ACKR3, ACLY, ACO2, ACP3, ACTN1, ACTRT3, ADA, ADAT2, ADGRE5, ADGRG1, ADGRL1,
ADM2, ADRA2A, AFF1, AFF3, AFG2A, AGAP3, AGFG2, AGPAT3, AGTRAP, AHSA1, AIF1L, AIFM1, AJM1, AKAP1, AKNA, AKR1B10, AKT2, ALDH1B1, ALDH3B2, ALG3, ALKBH2, ALKBH8, ALOX15, ALOXE3, ALPK1,
ALYREF, AMPD2, ANAPC1, ANAPC7, ANK3, ANKMY1, ANKRD11, ANKRD13A, ANKRD17, ANKRD52, ANKS6, ANO7, ANP32A, ANP32B, ANXA11, AP1B1, AP1S1, AP3D1, APBA2, APEX1, APOBEC3F, APOL2, APRT, AQP3, ARAP1,
ARF3, ARF6, ARG2, ARHGAP21, ARHGAP26, ARHGAP32, ARHGAP6, ARHGAP8, ARHGDIA, ARID2, ARID3A, ARID5A, ARL6IP4, ARPC2, ARRB1, ARSD, ASAP1, ASCC2, ASPHD1, ASPSCR1, ASTN2, ATAD3A, ATAD3B, ATF4, ATF5,
ATF6B, ATIC, ATP11A, ATP13A1, ATP2C2, ATP5MC2, ATP9B, ATXN2, AURKAIP1, AVEN, AZGP1, B4GALT1, BAG2, BAG6, BAIAP2, BANF1, BANK1, BAZ1A, BAZ1B, BBS4, BCKDK, BCL11B, BCL2L13, BDH1, BDP1,
BEND4, BHLHA15, BICD1, BICRAL, BLTP2, BLTP3A, BLVRB, BMS1, BORCS5, BRCA1, BRD7, BRPF3, BTBD2, BTN3A3, C1orf116, C1orf21, C1QBP, C1QTNF6, C1RL, C20orf96, C6orf132, C8orf82, C9orf152, CA12, CAB39L,
CABLES1, CACYBP, CALD1, CALM3, CAMKK1, CAMKK2, CAPN15, CARM1, CARS2, CASC3, CASP8, CBR1, CBR4, CC2D1A, CCDC122, CCDC124, CCDC137, CCDC154, CCDC85B, CCDC86, CCDC88C, CCDC91, CCDC9B, CCND1, CCND3,
CCNF, CCNH, CCNI, CCT5, CD276, CD320, CDC37, CDC45, CDC5L, CDCA3, CDH26, CDK10, CDK12, CDK13, CDK19, CDK5RAP2, CDK8, CDKN2A, CDV3, CELSR1, CENPX, CEP250, CEP70, CERS1, CERS4,
CFAP298, CFAP298-TCP10L, CFAP69, CFAP97, CFDP1, CGNL1, CGREF1, CHAF1A, CHCHD3, CHCHD4, CHD3, CHD4, CHDH, CHRAC1, CILK1, CISD3, CKAP4, CKB, CLCC1, CLCN4, CLDN7, CLIC1, CLSPN, CLSTN1, CLTA,
CLTB, CLUH, CMAS, CNDP2, CNOT1, CNPY3, COA4, COA7, COASY, COBLL1, COIL, COL3A1, COLGALT1, COMT, COPS6, COPS7A, COQ7, COQ9, COX14, CPLANE1, CPT1A, CRACR2B, CRCP, CREB3L4, CRISP3,
CROCC, CS, CSK, CSNK1G2, CSRP1, CTCF, CTSC, CTTN, CUL4A, CUX1, CYB5D1, CYB5D2, CYP51A1, DAB2IP, DAZAP1, DBI, DBNDD1, DCAF1, DCAF13, DCAF16, DCAF6, DCPS, DCTN6, DDR1, DDTL,
DDX23, DDX46, DDX54, DDX56, DENR, DESI2, DGKH, DHDDS, DHFR, DHODH, DHPS, DHRS4, DHRS7, DHX37, DIMT1, DLG5, DMAC1, DMAC2, DNAAF5, DNAJA2, DNAJA3, DNAJB12, DNAJC21, DNAJC5, DNAJC7,
DNASE2B, DNMT1, DNPH1, DOHH, DOK3, DOT1L, DPEP2, DPH5, DPP4, DPP9, DPY19L3, DRC9, DROSHA, DSPP, DST, DTNB, DTX3L, DUS1L, DUS3L, DUSP16, DVL1, E2F4, EARS2, ECI2, ECPAS,
EEF1A2, EEF1E1, EEF2K, EEF2KMT, EFNA5, EFS, EHHADH, EHMT1, EIF2A, EIF3A, EIF3B, EIF3C, EIF3D, EIF3E, EIF3G, EIF4B, EIF4G1, EIF5AL1, EIF5B, ELAC2, ELMO3, ELOA, ELOVL5, ELOVL6, ELP3,
EME2, EMP2, ENDOD1, ENTPD5, ENTREP3, EP300, EPB41, EPHA6, EPHX1, EPN3, EPPK1, ERBB3, ERC2, ERGIC1, ERGIC2, ERP44, ESRP1, ESRP2, ESRRA, ETFB, ETFRF1, EVPL, EXO5, EXOSC4, EXOSC5,
EXOSC6, F12, FAH, FAHD1, FAIM, FAM111B, FAM114A1, FAM117B, FAM120A, FAM13A, FAM162A, FAM174C, FAM20B, FAM216A, FAM234A, FAM86B1, FARSA, FAT1, FBL, FBRS, FBRSL1, FBXL17, FBXL8, FBXO7, FDX2,
FERRY3, FGFR3, FGFRL1, FHOD1, FKBP11, FKBP4, FKBP5, FLII, FLOT2, FOXK2, FOXM1, FOXN3, FOXP1, FOXRED2, FPGS, FRAS1, FRY, FTSJ3, FUS, FYCO1, FYRD1, GABPA, GABPB2, GADD45GIP1, GAGE13,
GALC, GALK2, GALNT3, GAMT, GAR1, GARS1, GART, GASK1A, GATAD2A, GATD3, GCAT, GDF11, GDF15, GDPD1, GEMIN4, GET3, GFUS, GGA1, GGCT, GHR, GK5, GLI3, GLYATL1, GMDS, GMIP,
GNAQ, GNG5, GNL1, GNL3, GNMT, GNPDA1, GNPNAT1, GOLGA2, GOLGA3, GOLGA4, GOLM1, GOLM2, GPATCH4, GPNMB, GPR158, GPRASP1, GPRIN2, GPT2, GPX1, GSE1, GSPT1, GSR, GSTZ1, GTF2A1, GTF2E1,
GTF2F1, GTF3C1, GTF3C6, GTPBP6, GUF1, GYS1, H2AX, H2BC11, H2BC12, H2BC4, HAUS5, HCFC1, HCN2, HDAC10, HDGF, HDGFL2, HDHD5, HDLBP, HECTD2, HERC3, HGSNAT, HIP1, HIP1R, HIPK2, HIRIP3,
HIVEP1, HM13, HMG20B, HMGA1, HMGN1, HNRNPA2B1, HNRNPA3, HNRNPAB, HNRNPD, HNRNPDL, HNRNPF, HNRNPH3, HNRNPK, HOMER2, HOOK2, HOXB5, HOXC6, HPRT1, HSD11B2, HSPA1B, HSPA9, HSPB1, HSPE1, HUWE1, ICA1,
IDH2, IFRD2, IFT57, IFT74, IGF1, IGF1R, IGF2R, IGSF5, IGSF9B, IL17RB, IL18R1, IL1R1, IL6R, ILF3, IMP4, IMPDH1, IMPDH2, INF2, INTS13, INTS6, IPO4, IQCE, IQGAP2, IRAK1, ISG15,
ISM2, ISOC2, ISYNA1, ITPKB, ITPR2, IWS1, JADE1, JADE2, JAKMIP1, JMJD8, JPH1, JPT1, JPT2, JUP, KANK2, KARS1, KAT2A, KATNB1, KCNMA1, KCNN2, KCTD15, KEAP1, KHSRP, KIAA0930, KIAA1217,
KIF1C, KIF5C, KL, KLC3, KLKB1, KMT5A, KPNB1, KRI1, KRR1, KRT18, KRT2, KRT8, KRTAP11-1, LACC1, LACTB2, LAD1, LAP3, LARP1, LARP7, LASP1, LDHA, LDLR, LENG9, LEO1, LIMCH1,
LMNB1, LMNB2, LOC102724560, LOC112694756, LONP1, LPAR3, LRIG1, LRIG3, LRP11, LRP12, LRP3, LRP5, LRRC45, LRRC59, LRRFIP1, LRRTM3, LRSAM1, LSG1, LSM4, LTBP4, LTBR, LTV1, LUC7L2, LYAR, LYRM1,
MACROH2A1, MACROH2A2, MAF1, MAGEF1, MAGOHB, MAK16, MANSC1, MAOA, MAP1B, MAP3K6, MAP4, MAP4K4, MAP7, MAPK11, MAPK12, MAPK13, MAPK3, MAPK6, MAPKAPK3, MAPKAPK5, MARCKS, MARS2, MARVELD1, MARVELD3, MATCAP1,
MB, MBNL1, MBNL2, MBOAT7, MCAT, MCCC1, MCCC2, MCM3, MCM3AP, MCM4, MCM5, MCM7, MCTP2, MCUR1, MDC1, MDK, MDN1, MED11, METTL14, MFSD12, MGA, MGLL, MGST1, MGST2, MICALL1,
MID1IP1, MIMS2, MINDY1, MINK1, MIPOL1, MIX23, MKI67, MLF2, MLH1, MLLT1, MLPH, MLXIPL, MMAB, MMACHC, MMP1, MMP16, MNT, MORF4L1, MPDU1, MPG, MPHOSPH6, MPP3, MPST, MPV17L, MRPL13,
MRPL15, MRPL17, MRPL18, MRPL20, MRPL24, MRPL3, MRPL34, MRPL4, MRPL40, MRPL43, MRPL58, MRPS18B, MRPS25, MRPS26, MRPS35, MRPS5, MTARC1, MTCL2, MTDH, MTFP1, MTFR1, MTHFD1, MTR, MTSS2, MTUS1,
MUS81, MUSK, MXI1, MYADM, MYBBP1A, MYBL2, MYC, MYCBP2, MYEF2, MYH10, MYH14, MYH9, MYO10, MYO18A, MYO19, MYO1E, MYRIP, NAALADL2, NALF2, NAP1L1, NASP, NAT10, NBEAL2, NCAM2, NCAPD3,
NCOA2, NCOR1, NCS1, NDST1, NDUFB10, NDUFB9, NDUFC1, NDUFS2, NDUFS7, NDUFS8, NDUFV3, NEBL, NECTIN1, NEDD4, NEDD4L, NEIL2, NELFCD, NELFE, NETO1, NETO2, NFE2L1, NFIA, NFIB, NFKB1, NFKBIB,
NHERF2, NHP2, NIBAN1, NIBAN2, NIN, NIPAL1, NIPAL2, NIPAL3, NLE1, NLN, NLRX1, NME1, NMNAT3, NMRAL1, NOB1, NOC2L, NOL12, NOL3, NOL7, NOLC1, NOMO1, NONO, NOP14, NOP16, NOP56,
NOP58, NOPCHAP1, NOTCH1, NPDC1, NPIPB13, NPIPB3, NPIPB5, NPIPB7, NPRL3, NQO2, NR2F6, NSA2, NSMCE1, NT5C, NUBP2, NUCB2, NUDC, NUDT15, NUDT16, NUDT8, NUMA1, NUP188, NUP62, NUP93, NUSAP1,
NUTF2, NXPH4, OAS3, OBSCN, ODAM, OGFOD3, OLA1, OMA1, OPA3, OR2AP1, OR51E1, OSBPL3, OSBPL5, OTUD6B, OTULINL, P3H4, PA2G4, PACSIN2, PACSIN3, PAGE1, PAK4, PAQR4, PARP10, PARP12, PARP4,
PARP9, PARVA, PARVB, PAWR, PAX8, PAXIP1, PBDC1, PBLD, PBX2, PCYT2, PDCD11, PDCD4, PDCD5, PDCL3, PDE9A, PDGFB, PDLIM1, PDP2, PDS5A, PDZD2, PEBP1, PEG3, PEMT, PES1, PFDN6,
PFKP, PGAM5, PHB2, PHF12, PHF23, PHF3, PHGDH, PICK1, PIEZO1, PIK3R1, PIK3R2, PINX1, PITPNA, PITPNM1, PITRM1, PKN1, PKP3, PLA2G12A, PLA2G4F, PLBD2, PLCB4, PLCXD1, PLEC, PLEKHG3, PLEKHH1,
PLEKHJ1, PLEKHN1, PLIN3, PLK1, PLK2, PLOD3, PLPP1, PLPP2, PLXDC2, PLXNA1, PMF1-BGLAP, PMM2, PMPCB, PMS2, POGLUT1, POLD2, POLE, POLK, POLR3E, POLR3H, POLR3K, POMT2, PPAN-P2RY11, PPARGC1B, PPFIA2,
PPFIBP1, PPID, PPIF, PPIL1, PPIL2, PPIP5K1, PPM1G, PPP1R12A, PPP1R16A, PPP1R9B, PPP2R5D, PPP5C, PPRC1, PQBP1, PRKAA1, PRKAR2A, PRKCH, PRKCSH, PRKD1, PRMT1, PRMT2, PRMT5, PRNP, PROM2, PROSER1,
PROSER3, PRPF31, PRR5, PRR7, PRRC2A, PRXL2B, PSD3, PSD4, PSMD7, PSMD8, PSMG1, PSPC1, PTBP1, PTDSS1, PTGES2, PTGFR, PTGFRN, PTGR1, PTGR2, PTPN18, PTPRM, PTPRS, PTPRU, PTRH1, PTRH2,
PUF60, PUS1, PUS7, PVR, PWP2, PXDN, PYCR1, PYM1, QRICH2, QSER1, R3HDM1, R3HDM2, RAB13, RAB26, RAB27B, RAB29, RAB3B, RAB3D, RAB40C, RABEP1, RABEPK, RABL6, RACK1, RAD23A, RAD50,
RAD51, RAI1, RAI14, RANBP1, RANBP3L, RAP1GAP2, RAPGEF3, RASA3, RASEF, RBBP9, RBM28, RBM47, RBMX, RCC1, RCC1L, RCC2, RCN1, RDH11, REEP6, REPS2, REX1BD, REXO2, REXO4, RFC2, RFWD3,
RFX5, RGS3, RHNO1, RHPN1, RILPL1, RITA1, RMDN1, RNASE12, RNASEH1, RNASEH2A, RNASET2, RNF126, RNF187, ROGDI, RPAP3, RPE, RPF1, RPF2, RPGRIP1L, RPL14, RPL17-C18orf32, RPL22L1, RPL7A, RPL9, RPP21,
RPS19BP1, RPS26, RPS4Y1, RPS6KB2, RPUSD1, RRP12, RRP1B, RRP36, RRS1, RSL1D1, RTL6, RTN4, RUFY1, RUVBL1, RUVBL2, S100A11, SACK1H, SAFB, SAMD11, SAMD15, SAPCD2, SARS2, SBNO2, SCAMP4, SCARB1,
SCARF2, SCFD2, SCNN1A, SCYL1, SDF4, SDSL, SEC11C, SEC14L3, SEC16A, SEL1L3, SELENBP1, SEMA3C, SEMA3G, SEMA4A, SENP3, SEPTIN11, SEPTIN9, SERBP1, SERPINB6, SETD6, SETD7, SF3A1, SF3A3, SF3B3, SFTPA2,
SFXN3, SFXN4, SH2D4A, SH3D19, SH3GL1, SHISA5, SHMT1, SHMT2, SHROOM1, SHROOM3, SIGMAR1, SIL1, SIN3A, SLC11A2, SLC12A8, SLC16A14, SLC19A1, SLC1A5, SLC25A1, SLC25A10, SLC25A16, SLC25A4, SLC26A1, SLC27A3, SLC29A1,
SLC29A2, SLC2A12, SLC33A2, SLC35B2, SLC35F2, SLC37A1, SLC38A1, SLC39A6, SLC39A8, SLC43A1, SLC44A2, SLC44A4, SLC45A3, SLC50A1, SLC6A6, SLC6A9, SLC7A1, SLC7A5, SLC7A8, SLC9A2, SLTM, SLX9, SMAD9, SMAP2, SMARCA2,
SMARCA4, SMARCA5, SMARCB1, SMARCC1, SMARCC2, SMARCD2, SMC1A, SMCO4, SMIM3, SMIM44, SMPD2, SNRNP35, SNRPA1, SNRPD3, SNRPF, SNTB2, SNU13, SNUPN, SOAT2, SOBP, SORD, SP100, SPAG7, SPART, SPATA13,
SPATC1L, SPC24, SPDEF, SPECC1, SPIDR, SPON2, SPTBN2, SREBF2, SRMS, SRP54, SRP72, SRPK1, SRSF1, SRSF7, SSB, SSBP1, SSRP1, SSU72, ST13, ST3GAL1, STAP2, STC2, STEAP1, STEAP2, STEAP3,
STIM1, STK11, STK24, STK39, STUB1, STX17, SUB1, SUDS3, SUOX, SURF6, SYBU, SYMPK, SYNCRIP, SYNE4, SYNGR2, SYT7, SYTL1, TACC2, TAF4B, TALDO1, TANC1, TANGO6, TAOK3, TAPBP, TARBP2,
TARS1, TARS3, TBC1D16, TBC1D17, TBC1D24, TBC1D30, TBC1D9, TBCA, TBCB, TBKBP1, TBL1Y, TCERG1, TCF20, TCF25, TCF7L1, TCF7L2, TCOF1, TCTA, TDG, TDP1, TDRD3, TEDC1, TENM1, TFAP4, TFG,
TFPI, TGIF2, THAP4, THEM6, THG1L, THRB, TIMCC, TIMELESS, TIMM13, TIMM23, TIMM44, TIMM50, TJP1, TKT, TLCD2, TLCD3A, TLE3, TLE5, TM7SF2, TMBIM1, TMED3, TMEM109, TMEM123, TMEM134, TMEM141,
TMEM14B, TMEM184A, TMEM192, TMEM250, TMEM268, TMEM45B, TMEM97, TMPO, TMT1A, TMTC4, TNFRSF1A, TNIP1, TNPO2, TNRC18, TNRC6B, TNS2, TOMM40, TOMM6, TONSL, TOP1MT, TOX3, TP53, TPD52L1, TPM1, TPM3,
TPM4, TRABD, TRAP1, TRIM14, TRIM26, TRIM27, TRIM41, TRIM44, TRIM47, TRIM56, TRIM68, TRIOBP, TRMU, TRPM2, TRPM4, TRPV6, TRUB2, TSLIG3A, TSLIG3C, TSPAN1, TSPAN17, TSR1, TTC3, TTC39A, TTC6,
TTC7B, TTL, TTLL10, TTLL12, TUBA1C, TUBA4A, TUBG1, TUFM, TXN2, TXNL1, TXNRD2, TYRO3, TYW1, TYW3, U2AF2, UBE2C, UBE2E1, UBE2E2, UBE2I, UBE2M, UBE2R2, UBE2Z, UBE4B, UBQLN4, UBXN6,
UCHL3, UCK2, UFC1, UHRF1, UNG, UNK, UPF3A, UQCRC2, UQCRFS1, UQCRHL, URB1, USO1, USP18, USP32, USP5, USP54, USP7, UTP11, UTP25, UTRN, VAPB, VARS1, VAV2, VCY1B, VDAC1,
VEGFA, VKORC1L1, VPS35L, VPS4A, VPS52, VSIG2, WARS1, WARS2, WASF3, WBP11, WDR12, WDR18, WDR43, WDR62, WDR76, WNK1, WT1, WWP2, XPOT, XRCC2, XRCC6, XYLB, YAP1, YARS1, YBX3,
YDJC, YIF1B, YLPM1, YWHAE, ZBED1, ZBED3, ZBTB12, ZBTB16, ZBTB45, ZC3H13, ZC3H7B, ZC3HAV1, ZDHHC16, ZDHHC24, ZFHX3, ZFP90, ZFY, ZG16B, ZHX2, ZMYND15, ZMYND8, ZNF326, ZNF33A, ZNF367, ZNF385B,
ZNF43, ZNF462, ZNF511, ZNF512, ZNF532, ZNF544, ZNF552, ZNF583, ZNF598, ZNF605, ZNF618, ZNF66, ZNF677, ZNF689, ZNF737, ZNF76, ZNF766, ZNF793, ZNF829, ZNF891, ZNHIT2, ZWINT

Study: GSE147876, GSE147877
